COL9A2
Homo sapiens, CM4AI KOLF21J CRISPRi Gene Perturbation Atlas, Harmonizome

Up-regulated genes (238):
ABCC2, ACOT1, ADAMTSL2, ADRA2A, ADTRP, AGT, AKR1C2, ALDH3B1, ANGPT2, AQP4, ARG1, ASB4, BAAT, BCAP29, BGN, BORCS5, BRDT, C14orf180, C1orf105, C2CD4A, CALCA, CALCRL, CASP4, CATIP, CATSPERD,
CBR1, CCDC198, CCL24, CCR4, CD22, CD226, CD27, CD3G, CD48, CDT1, CELA3B, CFAP20, CHI3L1, CLEC2D, CLEC4C, CLEC6A, CNR1, CNTN5, CPN2, CYP19A1, DBI, DERL2, DIO1, DIS3L2, DNAJB13,
DNTT, DRC1, ECM1, EDDM3A, EEA1, EIF4E1B, EMG1, ERG, ERVFRD-1, EXOC1L, FADS6, FAM107A, FAM90A26, FBXO4, FCGR2A, FDXACB1, FGF21, FGFBP1, FIBIN, FOXP3, FRG2C, FRK, GABRA6, GALR2, GFY,
GH2, GNRHR, GOLGA6A, GOLGA6B, GPR37L1, GPRC6A, GSC, GTF3C5, H2BK1, HAAO, HCK, HECTD4, HGD, HKDC1, HLA-DPA1, HORMAD2, HSD17B13, HTR3E, IBSP, IER5L, IL36R, ISM2, JAK1, KCNK4, KCTD6,
KHDC1L, KLHL2, KRT77, KRT80, LCP1, LEFTY2, LGALS14, LOC114841035, LRRC31, LRRC38, LRRC66, LURAP1L, MAD2L2, MAGED4, MDM2, MED12L, MFSD6L, MGST3, MKLN1, MOBP, MPP1, MRAP, MRPS23, MSX1, MUC6,
MYL10, MYL6B, MYPN, MZF1, NARS2, NBDY, NCAM2, NDUFA7, NEUROD1, NFE2, NGB, NKX6-1, NPAP1, NPY2R, NTMT1, NYAP2, OLFM2, OR3A1, OR51A4, OR51E1, OR51M1, OR52A5, OR52H1, OR5P3, OR9Q1,
OTUD7B, OTX1, P2RX2, P2RX7, PAX6, PCDHB9, PCDHGA2, PDILT, PGM5, PIANP, PJVK, PLA2G4E, PLAC8, PLGLB2, PNMA6F, POTEF, POU3F2, POU3F3, POU3F4, POU4F1, PPP1R14D, PPP1R27, PRKD2, PRSS36, PRSS38,
PRTN3, PSPN, RACK1, RASGRP3, RNF145, RTL5, RTL8C, RUNX3, S100A12, SDE2, SGCZ, SH3BP2, SHISA3, SLC15A5, SLC16A4, SLC17A3, SLC25A28, SLC25A33, SLC28A1, SLC46A3, SLC6A3, SMCO3, SMIM30, SMIM35, SMTNL1,
SOWAHA, SP6, SPDYE2B, SPINK13, SPINT2, ST8SIA4, STMND1, SUN3, SUN5, TBX15, TEX48, TLR10, TLX2, TMEM275, TMPRSS11D, TNR, TPBGL, TPTE2, TRIM72, TSNAXIP1, TSPAN1, TTC29, UGT1A8, UGT2B7, UMOD,
USP50, VSX2, VWA3B, WNT3A, YWHAQ, ZBED1, ZC3H11B, ZC3H12C, ZC3H12D, ZCRB1, ZDBF2, ZHX1, ZIM2
